Organism: Homo sapiens
Source: Enrichr library LINCS L1000 Chem Pert
Set type: genes differentially expressed after treatment with a drug or compound
Resource: https://clue.io/

Up-regulated or higher (146):
DICER1, PRAF2, UTP14A, GMPPA, CLEC4A, CDC45, ATP13A3, MAP4K5, PCLAF, GRM5, HSP90B1, EBF2, ERAP1, APOBEC3B, CRKL, HNF4G, GRTP1, SLC26A1, BMP7, MELK, ARF4, CCHCR1, ITGB5, DMD, RNPS1,
ALDH9A1, ATP1B2, RAC2, AKAP8L, ZNHIT2, HIGD2A, ASXL2, DHRS7, GPER1, DNASE1L1, SZRD1, PPP3CA, ATF4, JUN, SH3BP5, AIRIM, GP9, EIF4G1, APOE, DNAJC16, POU5F1P4, NTRK2, SYK, ITGB4, NHLRC2,
CALM1, NARS1, NREP, CAPZA2, OAT, FABP5, DDX4, TANK, UBQLN2, CERS4, PAPPA2, EFCAB14, HNRNPA3, CNPPD1, ZNF512B, TNPO2, TGFB2, BSPRY, CIB2, ASB4, EOLA1, EHMT1, FAM182B, HTR5A, CALU,
CCDC30, RANBP9, ADRB3, CLEC2B, CDC40, PLK1, LIMK1, HLF, DBI, DYNC1LI1, PCK2, ARSD, CGGBP1, GJB3, CCND1, AZGP1P1, PNOC, AKR1B1, CCL19, LAMB4, CCR9, TCF12, PROM1, LIN7A, PTK2B,
TAF4, MAGI2, LMCD1, TMT1A, HUS1, ALDOA, CHD3, ZNHIT6, FGFR3, ARHGAP28, LMX1B, BOP1, DDX28, OPRM1, NALF2, EN1, FOXC2, ALDH3A1, CLEC1B, TBC1D31, ASF1B, ARHGEF3, A4GALT, GAS2, CTBP1,
WASHC3, JPT2, PGRMC1, PTPN1, BCLAF1, CCL5, CYP1A2, HDGFL3, GPR37, DERA, DNAI2, RSU1, EDN1, TFDP1, BFSP2, HS2ST1, ATP2B3, KIF14, TG, APOBEC3A, LAP3

Down-regulated or lower (171):
SPAG7, H2BC8, NOLC1, BCL2L1, DCPH1, CAMSAP2, ETV5, DNASE2, FAM120A, PHKB, ZNF473, TRAPPC6A, SOCS2, PPIA, ALDH1A2, ZMYND11, CTAGE11P, AP3S2, DNAJB1, TENT4A, AKT1, DDAH1, CALM3, CTRB2, PLP1,
C14orf93, TFAP2A, ETF1, CAMLG, ATMIN, SLC22A1, CCL18, COIL, CDKN2D, ALOX5, BRAP, AKAP13, RBM6, MYDGF, PHKG2, ZDHHC6, CSGALNACT2, C6orf62, IGF1R, KDSR, LDB3, SGF29, DKK3, PLXNB1, ASCL1,
CNDP2, HESX1, ADH5, NR3C1, CYTH1, ABHD5, TUBB6, HGF, ARHGDIA, DUT, AKTIP, BLNK, SMNDC1, PCM1, PIGB, PLSCR2, ISG20L2, BLOC1S1, EMX1, CMAS, ADCK2, COL10A1, B3GNT3, BRD4, JADE2,
STK25, KCNK15, PSG6, LAMA3, ARHGAP19, CDK16, ST7, RPS16, AMACR, EHD2, HEG1, ATP5ME, ERG28, GABBR2, BPTF, RRN3, EXOG, GPD2, CREM, ACHE, ANAPC5, EHMT2, ARHGAP35, HBB, CLN3,
ARTN, CRB1, UTP25, BHLHE40, CHKB, FANCI, ADGRV1, ASGR1, NKAPD1, DPT, ATXN7L1, GULP1, ADCY2, PRKACA, IGFALS, IQGAP1, BIRC2, NFX1, IFNA2, EXO5, RNASEH2A, PRSS23, PLS3, DNAH3, ABHD17A,
BBLN, COPB2, CALM1, ADGRB3, ARHGAP33, CREBBP, CSPG4, AP2S1, CPNE6, OGFOD3, DCK, HAUS7, CTNNA1, GNG5, BLMH, ERG, CENPM, DEK, CAMSAP1, ARHGAP22, FERMT2, NRXN3, PLXNA1, CACYBP, BACE2,
DCLK1, SLC38A6, ELAVL4, EBP, ALDH4A1, GABRP, DMAC2, APOBR, QTGAL, NRG1, CYP2A7P1, BMAL1, FBXO11, GPR161, USP14, CRY2, ADI1, ERC2, ATF7IP, CRYZ, NRAS

Gene set: CPC006 HCC515 24H-chaetocin-0.08
